# Exaptation Id Sines Staufen-Mediated GSE89588 2

Organism: Homo sapiens
Source: Enrichr library RNAseq Automatic GEO Signatures Human
Set type: genes differentially expressed between conditions of a GEO RNA-seq study

Up-regulated or higher (250):
ABCA2, ADAMTS1, ADAMTS5, AGT, AKR1C1, AKR1C2, ALDH1A3, AMY2B, ANGPTL2, ANGPTL4, ANKH, ANKRD29, ANKRD33, ANKZF1, ANO10, APCDD1L, AREG, ARFIP2, ARHGAP22, ASGR1, ASIC4, ASPHD1, B4GALNT4, BAIAP2, BHLHE41,
BLTP2, BMS1P13, BNIP3, CA12, CA9, CACNA1H, CACNG7, CADM4, CAMK1D, CAMK2N1, CARS2, CBARP, CCDC146, CCDC149, CD276, CERS1, CFAP96, CHGB, CHI3L2, CHPF, CHPF2, CHST2, CHST6, CLSTN2, CNIH3,
COX19, CPNE2, CPT1C, CROCCP2, CTSB, CXADR, CYB561, CYP2E1, DAP3, DBNDD1, DDIT3, DDIT4L, DEXI, DHRS13, DNAJB2, DPYSL4, DUSP10, DUSP4, DUSP5, EEF1A2, EFNA3, EMP2, ENO2, EPB41L1, FAM20C,
FAM219A, FBXO32, FBXO44, FCHSD1, FER1L4, FGF11, FGFRL1, FOXC2, FSTL3, GABARAPL1, GDF11, GDF15, GDNF, GFPT2, GLRX, GOLGA4, GPR146, GPR155, GSTM3, HAS1, HCN2, HK2, HMOX1, HPX, HRH1,
HS1BP3, HS6ST1, ICOSLG, IFITM10, IGFBP2, IGFBP4, IL17RA, IL6R, JAG2, KIAA0513, KIF13B, KIFC2, KLHL21, KREMEN1, KRT15, LAMTOR1, LDAF1, LEP, LGALS3, LITAF, LMF1, LRRC8E, LSM14A, MAFF, MAP1A,
MAPK3, MBOAT7, MCHR1, MEDAG, MFSD2A, MMP17, MPP2, MRPS6, MTFP1, NAGS, NATD1, NBPF10, NBPF14, NDRG1, NDRG4, NEFM, NEGR1, NEIL2, NFKBIB, NID1, NMRK1, NOTCH2NLA, NPTX2, NRN1, NSMF,
NT5DC2, NTSR1, NUDT15, NUDT16L1, OSGIN1, OVGP1, P4HA3, PAQR7, PARM1, PAXX, PCDH9, PDRG1, PDXP, PFKFB3, PFKFB4, PGPEP1, PLEKHM1, PLPPR2, PLXNA4, PMM2, POFUT2, POLR3E, POPDC3, PPFIA4, PPIF,
PPP1R14B, PPT2-EGFL8, PSMC3IP, PSMD9, PTP4A2, PTPRN, PTPRS, PUSL1, PYGB, RAB15, RASL10B, RBPJ, REEP2, RGS16, RGS4, RP11-20I23.1, RP11-295K3.1, RP9P, RUBCNL, SAR1B, SCN1B, SCUBE3, SEC63, SERPINA3, SGTA,
SHISA4, SHISA5, SHOX, SLC14A1, SLC20A1, SLC22A23, SLC22A31, SLC25A4, SLC25A6, SLC2A3, SLC35E4, SLC41A1, SLC6A8, SNED1, SNRNP27, SORCS2, SPATA2L, SPCS2, SRXN1, ST18, ST6GALNAC6, STC2, STEAP3, STX1A, SURF4,
SYNGR2, TCFL5, TENM4, THEMIS2, THG1L, TLR9, TMEM184B, TMEM41A, TREM1, TRIB3, TSPAN9, UBE2G2, UCK1, UGP2, UPF2, VEGFB, VSTM4, VWA5B2, WNT5B, YWHAH, ZFAND2A, ZFYVE9, ZNF271P, ZNF385D, ZSCAN32

Down-regulated or lower (250):
CKS2, CBX5, PIEZO1, TRIM6, FAM171A1, MMP9, ZNF362, SEMA3A, CNRIP1, MRC2, FADS2, LMNB1, SYNPO, SLC27A3, HNMT, IGFBP3, DDX21, ALDH16A1, ZNF608, AP3M1, CASTOR1, RP11-529K1.3, UGCG, SVIP, ZNF462,
GDF5, GGT5, SLC35A4, ARL2BP, S1PR3, NMI, TMEM237, ACO2, UPF1, NYNRIN, GSDMD, CNN2, COPS8, ROBO3, FDFT1, MARS1, ZNHIT6, UBE2I, FMNL1, HECTD3, PRSS23, ANK3, SEPTIN8, CLDN7, TMEM129,
DDAH1, CARD16, AXL, ATRAID, RBBP8, CORO1B, CTSK, BDH2, GPSM3, FANCD2, ETS1, ACSS2, TCF4, NAPRT, CYP1B1, ASL, DEK, PLK2, BCHE, LRRC8D, IL1RAP, SFXN3, CFI, SON, MPP4,
RFC3, UTRN, RBMS3, RTEL1, SPTBN5, XTBD1, ENTREP3, APH1A, USP11, VEPH1, HAUS4, FLNA, NNT, BICD2, OBSL1, ECSCR, H1-0, CABCOCO1, NUAK2, EHD4, RAB8B, TRUB1, PRTFDC1, ISLR, MLXIPL,
ACCS, TRPC4, DSG2, PRR11, STK38, PEX6, MYRF, GLYCTK, ITGA1, ARHGEF40, TSPYL4, FADS1, MAN2B1, TNFAIP2, F2RL2, AJUBA, UBA7, SMAD3, ME3, MIR1915HG, CUEDC2, DNAJB14, C2orf68, RETSAT, AHCYL1,
ZNF518A, CCDC80, STARD13, MTMR2, RAB5A, ABCC3, QARS, EPHA2, PGD, MARCKS, SPATA20, KRT7, BUB1, IL7R, AZI2, DOCK2, NFKB1, TRIM59, PLXND1, ATF6, ELK3, TMC6, KDM2A, FILIP1L, CCDC28B,
HSPB7, DPH6, UCP2, XRCC1, NAP1L5, FHL3, LHFPL6, ARHGDIB, CDKN2B, ILF2, PRKACB, VARS1, INSIG1, LLGL1, NONO, MTG1, CDC23, CASP1, STK26, ACY1, PIK3R3, MACROH2A2, COL16A1, QNG1, TCN2,
MMP1, TEK, PHC1, RP1-152L7.5, SKI, ITGB2, POFUT1, TNFRSF14, FLII, AGFG2, ANXA3, TRAF7, TRAPPC6B, ITGA3, ATG16L2, NBDY, CLDN11, DTX3, TNFRSF6B, CSRNP3, NAP1L3, EIF2D, HSF2, CAV2, SERPINB2,
CHEK1, DYNC1H1, ZNF496, DAAM2, BCL9L, LPCAT3, CDK11B, TNFSF18, LAMP1, WNK4, CALCRL, TMEM25, ADGRG6, CAV1, TSPAN13, AEBP1, ZNF711, NPR2, FASN, SH3BGRL, APOE, NCSTN, DPYD, AMOTL2, EPSTI1,
ACVRL1, GGCX, GUSB, HOXA7, MT1M, CCN1, SIDT2, SEC14L1, XPNPEP1, SERPINB9, OSBPL9, TOP2A, ZNF22, NXPE3, MED20, GLT8D2, AMIGO2, INTS1, ACAT2, ZMIZ1, CDK9, VCL, PATZ1, TES, FABP5

Study: GSE89588
